MED12 KD human GSE38252 sample 2221
Homo sapiens, Enrichr library Gene Perturbations from GEO

Study: GSE38252
Set type: genes differentially expressed after knockdown, knockout, mutation or overexpression of the named gene
Resource: http://www.ncbi.nlm.nih.gov/geo/

Up-regulated or higher (336):
TOP2B ARMCX1 COPB2 GPNMB GOLGA5 IRF9 TSPAN12 LRP10 RNA18S5 TMT1A LINC00623 RPRM LAMB1 LCP1 UBL3 S100A6 LPP NPNT GRAMD2B LIMA1 LAPTM4A ELOVL4 PHGDH FNDC3A NBEA
WDR19 PPP1R15A DSG2 TNFRSF21 IDH1 MFGE8 COPB1 JAZF1 GOLT1B HMGCS1 TUBB2A SGCE KAT2B SPATS2L TGFBR2 TTC33 HBP1 OSBPL1A HACD1 ANKRD1 DOCK11 COL5A1 LYSMD2 CHMP4C BEX2
ID2 BEX3 EFNB2 SARAF RMDN1 APOE NINL YIPF6 RNFT1 SERP1 WIPI1 BBOF1 NAGK KIAA1191 RHOQ CSRP2 COL4A5 HSD17B11 ARHGAP21 YES1 CFAP206 CREBRF PON2 NAGLU B2M
FLNA GCA S100A10 HOXC13 NREP PRSS23 PPT1 PCMTD1 MAGED1 AP1AR TAP1 SEC24D IFIT2 DHRS7 KIF21A CKAP4 PJA2 TMEM123 CCDC90B FAR2 BCL6 ZNG1F RNU1-28P KLHL24 SNORD3A
ODC1 MYO1B PHACTR2 TMSB15A SLITRK6 ATAD1 ALG1L1P SH3BGRL TRPM7 ABTB1 NRIP1 SNX3 THBS3 CCN3 PTEN SPRED1 PPP1R9A CA2 CCNG1 TUBA3E ID4 LOC100129055 RCN1 RNU1-3 STRADB
BRPF3 HOXA5 ARPC5 RP2 ZC2HC1A ATOSA UBE2E1 ME1 YPEL2 SNORD3D NUAK1 GLRX TMEM87A ZNF425 ZNF277 PDGFC WDR44 RNVU1-18 CDK6 TMCO1 RUSF1 GLDN ALCAM PRCP CYP4V2
KTN1 S100A11 PHLDB1 DPY19L1 SSPN REXO2 EMBP1 MYLIP MMD GPX8 MARCKS WASHC4 NPC2 TMEM59 SMPDL3A MTDH DYNLT3 PHF21A LAMA5 RNU4-2 RABAC1 PTPRU DNAJC10 SLC35A3 ACAT1
SELENOP MAP1LC3B OPTN ZNF75A SH3D19 ACTR3 PAM PALLD MGST3 TYRP1 RAPGEF2 GBP3 ATP1B1 MAP7 SLC35E3 CAMSAP2 TMEM245 RNU1-1 NFIB ZFP36L1 CYP1B1 MKRN1 SOAT1 GPRASP3 CDC26
GMFB MSRB2 ARID5B KLF6 AKR1C3 PPIC MATCAP2 LOC100130452 RDX SUN2 BCAS1 SKIC3 LAMP1 ETV5 C4orf33 PLS3 UPK3BL1 TMED5 EEIG2 PROS1 PTGER4 DYNLRB2 VPS9D1 PCNP KLHDC2
DEGS1 IER3IP1 CCDC83 RBMS1 ENPP5 FBXO33 NMI SMARCA1 PGM2L1 MORF4L2 BMPR2 LAMC1 RNF149 BBX CD55 ELAPOR1 CUEDC1 TSPAN3 SAMD9 AASS SLC2A10 RRAGD MYO5A SLC18B1 RND3
AGR2 BRI3 LMO4 RNVU1-7 FBN2 NT5C2 LANCL1 PRPS1 CGN VGLL4 COMMD8 PHTF1 ARMCX2 BCL2L2 TRIP11 H3C11 SERINC1 ABCA1 FOXO4 ZNF358 CCN2 ELOVL7 DPYSL2 ID1 CETN3
BTG1 RAP2A FAM149B1 WASHC3 ISCA1 IFIH1 CAT GNPDA2 RFTN1 QPRT AIDA COL5A2 ILDR1 APPL2 SASH1 FERMT2 UBE2J1 DNAJC22 KRCC1 BNIP3L LIMCH1 PARP14 MTMR11 PLEKHS1 ADM
TSPAN6 NFKB1 NRAS LYPD1 DENND11 MLLT11 SLC25A46 RAB3IP DSC2 SWAP70 DMXL1 MCEE CTHRC1 RGL1 PGCKA1 KIAA0513 PMP22 GALNT7 TMEM263 PLOD2 RRAS VAV3 BEGAIN ANXA1 RN7SK
STX19 CCDC92 FAM241A PINK1 BLVRA TMEM65 PAPSS1 NME7 MFSD6 MBNL2 SHISA2

Down-regulated or lower (264):
ACKR3 ACTR2 ADAP1 ADIPOR1 ADIRF ADISSP AHCY AIF1L AP1M1 AP2S1 APOD APRT APTX ARF6 ARL1 ARL2BP ARPP19 ASCL1 ASCL2 ASF1B ATAD2 ATP1A1 ATP2A3 ATP5MK ATP6V1D
ATPSCKMT AUNIP BAG3 BAK1 BATF BCAP31 BCAT2 BCL3 BLOC1S1 BOP1 BUD31 C11ORF48 CA12 CANT1 CCDC47 CCT7 CD24 CDC45 CDCA5 CDK1 CDK2AP1 CDT1 CHAF1B CLDN3 CLDN7
CLIC3 CLNS1A CORO1A COX14 CRABP2 CRB3 CSE1L CSNK1G2 CSNK2B CYB5A CYC1 DAP3 DAZAP2 DBNDD1 DCTPP1 DCXR DDX21 DESI1 DNAJC8 DNAJC9 DNLZ ECHS1 EFHD1 EGLN3 EGR1
EIF3I ELF3 EMD ENO1 ESPN ESR1 FAM162A FBXO31 FGD3 FKBP4 GATA3 GCSH GDF15 GDI1 GINS2 GRINA GSE1 H19 H2AC25 H2BC21 H4C12 H4C14 H4C9 HADH HARS1
HES6 HK2 HNRNPA0 HSPB1 HSPB8 IDH2 IGFBP4 ILF2 IMP4 IMPA2 IMPDH2 INAFM1 INHBB IRF2BPL JPT1 KITLG KLHDC4 KRT19 KRT8 KRT81 LAGE3 LINC01291 LOC93622 LRRC26 LSM14A
LXN MAFB MAP6D1 MCM2 MCM5 MCM6 MED13L METRN MICU2 MIR877 MRPS7 MSX2 MYC NELL2 NETO2 NHERF1 NIPA1 NME1 NME3 NME4 NOTCH1 NPM3 NR2C2AP NSMF NSUN2
NUDT1 OSGIN2 PA2G4 PABIR2 PAM16 PAQR4 PARD6B PCCB PDXP PER3 PGD PI4K2B PIGU POLA2 POLE4 POLR2F POLR2G PPAT PPIB PPP1R3C PREX1 PRMT1 PRPF4 PRR15L PRRC1
PSMC3 PSME2 PTGES2 RAB18 RAB7A RAB8A RABEPK RAN RANBP1 RAP2C RAPGEFL1 RASD1 RASL11B RDH10 REEP6 RHOB RIOX1 RNU5A-1 RNU5D-1 RPL26L1 RPP40 RPS21 RPS24 RRS1 RXRA
SAR1A SCNN1A SDF2L1 SELENOF SERPINA3 SFXN4 SHPK SIAH2 SLC16A3 SLC25A1 SLC25A10 SLC25A39 SLC25A6 SLC2A1 SLC66A3 SLC7A1 SLC7A5 SLC9A3-OT1 SLK SNHG15 SNHG9 SNORA12 SPOPL SPTSSA STC2
STK39 STRA13 SULT2B1 SUMO3 SUZ12 TBC1D9 TBL1X TECR TFPT TGFB3 THOP1 TLE1 TM7SF2 TMEM223 TMEM9B TNFRSF11B TOMM22 TOMM40 TPRG1L TRAP1 TRMT5 TSPO TSPYL1 TSPYL5 TYMS
TYMSOS UBQLN4 UGDH UPK2 VAMP5 VGF WDR26 XBP1 YARS1 ZBTB2 ZNF185 ZNF217 ZNF593 ZSWIM1
